# Psmd14 KD mouse GSE39771 sample 1758

Organism: Mus musculus
Source: Enrichr library Gene Perturbations from GEO
Set type: genes differentially expressed after knockdown, knockout, mutation or overexpression of the named gene
Resource: http://www.ncbi.nlm.nih.gov/geo/

Up-regulated or higher (292):
2410006H16Rik, Abhd4, Acot10, Acot9, Acta1, Actg1, Actn4, Actr2, Adrm1, AF067061, Aldoa, Alyreffm10, Amotl2, Ampd2, Anxa1, Anxa3, Anxa7, Arpc2, Asah1, Atp5mj, Atp5pb, Atp5pd, Atp6v0c, Atp6v0d1, Atp6v1a,
AU015836, Bach1, Bex1, Blmh, Bloc1s2, Blvrb, Brd2, Bscl2, Bud31, Ca2, Cacybp, Calcoco2, Cald1, Canx, Capn2, Capns1, Capza1, Card10, Cat, Ccn2, Ccng1, Cd151, Cd81, Cdc34, Cdc42bpg,
Cdh1, Cdkn1a, Cep170b, Cited2, Ckap2, Cks1b, Cldn4, Clic1, Cltc, Clu, Cox6a1, Coxfa4, Crip2, Csrp1, Cstb, Ctnna1, Ctsd, Ctsl, Cttn, Cul4b, Ddb1, Ddit4, Ddx3x, Ddx5, Depdc7,
Dhx15, Dhx16, Dnajb1, Dsp, Dusp1, Dynlt1a, Eef1a1, Eef1b2, Eef2, Eif1, Eif1ad6, Eif3c, Eif3e, Eif4a2, Eif4ebp1, Eif5, Eloc, Esd, Faf1, Fat1, Fbxo2, Flna, Fscn1, Fth1, Ftl1,
Gaa, Gabarapl1, Gclm, Ghitm, Gltp, Glud1, Gm10268, Gm10269, Gm10335, Gm12191, Gm13363, GM19420, Gm3150, Gm6402, Gm6788, Gm8203, Gnai2, Gpi1, Gpx1, Grn, Gsto1, Gsr, H19, Hacd2, Hectd1,
Hint1, Hmgb2, Hmgn2-ps1, Hmox1, Hnrnpk, Hprt1, Hsd3b7, Hsp90aa1, Hsp90ab1, Hsp90b1, Hspa1b, Hspa5, Hspa8, Ifi30, Ifrd1, Impact, Krt18, Krt19, Krt8, Lasp1, Lgals1, Lmnb1, LOC100048552, LOC100503721, LOC630855,
Lrrc59, Lsm5, Man2b1, Mcts1, Mdm2, Mfge8, Msn, Mt1, Mt2, Psap, Myh9, Myl12a, Nckap1, Ndufa1, Ndufb6, Nme2, Nop58, Nup93, Pcbp2, Pdcd10, Pdia3, Perp, Pgrmc1, Phlda1, Phlda3,
Pierce1, Piezo1, Pisd-ps1, Pkm, Plaur, Plin2, Plk2, Polr2b, Ppp1r15a, Prdx1, Prr13, Cap1, Psma2, Psma3, Psma4, Psma5, Psma7, Psmb2, Psmb3, Psmb4, Psmb6, Psmc2, Psmc3, Psmc4, Psmc6,
Psmd1, Psmd11, Psmd12, Psmd2, Psmd3, Psmd4, Psmd6, Psme4, Ptgr1, Rab5a, Rap1b, Rbbp7, Rbms1, Rexo2, Rnf128, Rnf181, Rpl10a, Rpl13a, Rpl17-ps10, Rpl17-ps9, Rpl19, Rpl23a, Rpl34, Rpl35, Rpl39,
Rpl39l, Rpl5, Rpl9, Rplp2, Rps11, Rps15a, Rps16-ps2, Rps19, Rps20, Rps23, Rps24, Rps25, Rps27a, Rps27l, Rps28, Rps29, Rps8, Rtraf, S100a10, S100a11, S100a6, Sat1, Sdc4, Sec61g, Serpinb6a,
Serpine2, Sfn, Smc4, Snhg1, Sod1, Sparc, Sqstm1, Srp14, Srp72, Sumo1, Tacc2, Tagln, Tax1bp3, Tceal9, Me1, Tex19.1, Tjp1, Tmsb4x, Tomm20, Tpm1, Tpm4, Tpt1, Trp53inp1, Tuba1a, Tuba4a,
Tubb6, Txn1, Ubb-ps, Ubc, Uba52, Ubxn4, Usp17la, Utp20, Vasp, Vbp1, Vcp, Vim, Ybx3, Ywhab, Ywhaz, Zscan4a, Zwint

Down-regulated or lower (308):
Ywhah, Snrpd2, Rps15, Rpl4, Park7, LOC100504949, Gm12508, Sars1, Jpt1, Kti12, Tecr, Rsl1d1, Cct7, Uqcr11, Rangrf, Polr2i, Dppa5a, Sf3b5, Slc25a4, Sinhcaf, Set, Ppia, Csrp2, Apex1, Hirip3,
Mrto4, Ddx39b, Zbtb8a, Rfc5, Supt5, Ndufs1, Cdk2ap1, Nifk, Pfn1, Dnmt3l, Phax, Parl, Orc5, Hspd1, Rpl37a, Rpl3, Mrpl2, Zfp296, Fam169a, Rbbp4, Ppa1, Mif, Eid2, Ppdpf, Ndufv1,
Eif3d, Polr1c, Rpa2, Srm, Rnaseh2a, Rps2, Cfdp1, Tipin, Bmp4, Gm2710, Dppa4, Hspb1, Cyc1, Nop10, Klf2, Ndufv3, Ier2, Top2a, Snrpb, Mtm1, Mrps12, Rpl36al, Rpl36a, Sumo3, Myrf, Lyar,
Nanog, Nhp2, Eif3k, Enah, Cct5, Snu13, Tcp1, Lap3, Qdpr, Tns3, Uchl3, Zfp428, Tdrd12, Chchd10, G3bp2, Eno1b, Snhg3, Elovl5, Rpp25l, Ranbp1, Cripto, Exosc7, Stmn1, Snrpn, Aurkaip1,
Pgam1, Sod2, Tet1, Mdh2, Rsl24d1, Senp3, Ccnb1ip1, Pbdc1, Dtymk, Ifitm3, Ak2, Rpl35a, Tpi1, Galk1, Slc7a3, Manba, Polr1h, Fbxo5, Banf1, Lefty1, Ifitm2, Tbcb, Sf3a3, Exosc5, Phgdh,
Pou5f1, Nr0b1, Polr2m, Timm10, Mbd3, Folr1, Rps4l, Macroh2a1, Mrps18b, Rest, Fau, Eef1d, Ppp4c, Mrpl24, Fnta, Ssr2, Khdc3, Prmt1, Rps10, Eif4a1, Gm10709, Emc8, Mkrn1, Ppan, Rpl13,
Lsm4, Phc1, Zmym1, Rbm45, Sdhb, Mrfap1, Mrpl22, Dppa3, Wdr74, Cdca5, Rpl28, Slc25a5, Ube2c, Pycr2, Etfb, Birc5, Timm23, Ube2s, Got1, Calm2, Utp4, Dnmt3b, Timm13, Klf4, Mrpl12,
Xtbd1, Plrg1, Rpl8, Mymx, Acadm, Kpna2, Nudc, Gps1, Paics, Nedd8, Mrpl40, Mrps16, Eif3g, Ndufc1, P4hb, Tsen34, Prps1, Polr2c, Oaz1-ps, Rcc2, Psmd14, Utf1, Eif2b1, Phb1, Tomm40,
C1qbp, Rpp25, Emg1, Pebp1, LOC100047604, Rps14, Akr1b1, Bckdhb, Nolc1, Gm5805, Rpl11, Clns1a, H2ac23, 2810025M15Rik, Fbl, Eef1g, Jarid2, Gcsh, Cdk4, Impdh2, Ppp1cc, Psmg1, Polr2g, Ckb, Ldha,
Twf2, Psat1, Timm8a1, Tubb2a-ps2, Spp1, Ccnb1, Serf2, Rpl36, Tdh, Mat2a, Rpsa, Hnrnpf, Aprt, Ruvbl2, Ppp1ca, Pnp, Pcna, Ruvbl1, Syce2, Cdk1, Dctpp1, Trim28, Eif5a, Wdr5, Pnp2,
Zfp42, Rabggtb, Atic, Tcf15, Atp5f1b, Hmces, Sumo2, Atp5f1a, Trh, Tcl1, Arln, Ndufa2, Rpl38, Rrp15, Cct3, Ptges3, Cyb5b, Gm8225, Wdr82, Bms1, Bccip, Imp3, Fbxo15, Rrp9, Psmb5,
Upp1, Tubb5, Ndufs7, Ppib, Ccnb2, Gm11847, Pgk1, Mrpl45, Idh3g, Eras, Rpl18, Sfxn1, Gsta4, Phb2, Pno1, Polr2l, H2ax, Glul, Rpl10, Rplp1, Tuba1b, L1td1, Chchd2, Ndufs2, Ooep,
D7Ertd143e, Mphosph6, Hax1, Tgif1, Cyb5r1, Ifitm1, Nme1

Study: GSE39771
